# CPC001 HA1E 24H-xaliproden hydrochloride-10.0

Organism: Homo sapiens
Source: Enrichr library LINCS L1000 Chem Pert
Set type: genes differentially expressed after treatment with a drug or compound
Resource: https://clue.io/

Up-regulated or higher (50):
IPO9 RBKS KEAP1 CERK DEFB1 MBNL1 OSBPL7 ZZEF1 ZNF839 POLR1HASP PAX8 ENDOU PHKB ZSCAN12 CHAC1 ATP6V0E1 YME1L1 ZNF93 ITIH3 IGHM TBC1D1 KAZALD1 GABRR2 USP6NL PAH
ANGPT2 ZP2 UBR5 ZPBP ZSCAN16 CROCCP3 ZNF84 ZSCAN32 RENBP ZRSR2 CFTR PRAF2 AMIGO2 ZNRF4 ZNHIT1 ZNF10 POU3F2 FMO2 AOX1 KNG1 MLEC FRZB CAPG CASP1 GAR1

Down-regulated or lower (62):
ADCY2, AKR1C1, ALMS1, APC2, APRT, ARFIP2, ASS1, BAZ2A, BTD, CA5BP1, CARHSP1, CASKIN2, CBFA2T2, CBLB, CCDC92, CCNF, CDKN2A, CEBPE, CLDN18, CSPG4, CTDP1, CTNNA1, DHRS2, DIAPH2-AS1, DOK4,
DPYD, DSCR4, ERV3-2, FNDC4, GGA2, GJB3, GJB5, GNAI3, GUCY1B1, GUCY1B2, GULP1, H1-1, H2AX, HHEX, HLF, IGL, IKBKE, ITGA8, LYRM1, NFIB, NQO2, PATZ1, PLSCR2, PPFIBP2, PPIA,
PTK2B, PVRIG, RADX, RASA1, SIRT5, SLC29A1, ZNF862, ZSCAN2, ZSCAN5A, ZSWIM1, ZWILCH, ZWINT
